NFATC1
Homo sapiens, Harmonizome dataset CM4AI KOLF21J CRISPRi Gene Perturbation Atlas

nuclear factor of activated T-cells, cytoplasmic, calcineurin-dependent 1. The product of this gene is a component of the nuclear factor of activated T cells DNA-binding transcription complex. This complex consists of at least two components: a preexisting cytosolic component that translocates to the nucleus upon T cell receptor (TCR) stimulation, and an inducible nuclear component. Proteins belonging to this family of transcription factors play a central role in inducible gene transcription during immune response. The product of this gene is an inducible nuclear component. It functions as a major molecular target for the immunosuppressive drugs such as cyclosporin A. Multiple alternatively spliced transcript variants encoding distinct isoforms have been identified for this gene. Different isoforms of this protein may regulate inducible expression of different cytokine genes. [provided by RefSeq, Jul 2013] (NCBI Entrez Gene Database, 4772)

Set type: gene perturbation
Association: gene-gene perturbation associations by differential expression of gene A following perturbation of gene B
Measurement: gene expression by RNA-seq

Increased expression (214):
DYDC1, MPO, IL2RA, NAT16, IL16, TTR, BHLHE40, P2RX3, FAM186A, PRR18, CARD9, GAPDHS, OASL, GFAP, CAMK2B, GALR3, PNLDC1, IGFL4, GARIN6, LMX1A, MRC1, ANXA8, SLX1B, ZNF467, SSMEM1,
FAM9C, ERAP2, APOA2, FGL1, AADACL4, TMEM191B, OR10A6, SLC35G3, CCDC89, LOC105378220, HGD, LGALS2, NEU4, RPE65, TMOD4, MYO1G, TAS2R19, ANXA2R, SLC37A2, LBX2, CACNG1, BIRC3, TEX35, MAS1, HES2,
ANKRD34A, GYPB, SSTR5, TM4SF1, PRICKLE4, SPMIP1, GBP4, ST6GALNAC2, PNLIPRP1, FRG2C, IFIT1B, UGT1A10, SPATA25, OSTN, ALDOB, H2BC1, LY6S, PNMA6F, EXOC1L, AGA-DT, C8orf90, SMIM31, H3C3, UBE2L5, MS4A3,
MOV10L1, CLDN22, USH1G, SLC22A10, PLVAP, SELPLG, VCX2, ZSCAN5B, PI16, ADGRE3, NKX2-6, MAGEB1, PIWIL3, INSRR, CREB3L3, TLR7, PTP4A1, CBLN3, ANXA10, CLIP4, NPPB, ZC3H12D, CD244, GPRC6A, TCP11X2,
GOLGA6A, WFDC6, ARR3, KLHL6, SUPT20HL1, C10orf105, DHH, GRIN3B, TP53AIP1, APOB, DKK1, DES, TBXA2R, OTP, TH, C8G, SMIM17, PTPN22, ITGAM, CA5A, TEX12, PPP1R14C, OR5B2, DNTT, RASGRP3,
SHISA8, LGALS14, LMAN1L, C22orf42, FCN3, FZD1, ALOX5AP, EPO, AREG, LRRC31, ZNF831, MB, OR52N4, CFH, PSMA8, CCNO, ADRA1B, MSANTD1, CEACAM21, KRT40, PLGLB2, ART1, ANGPTL5, MROH2A, TBC1D21,
CCDC78, PRRX1, ANKRD30A, ALOX15B, RFPL2, SPMIP10, RAMP1, MAPKBP1, PGM1, SGO1, ARHGAP26, ZNF473, IGFBP2, SYK, TEDC1, RELA, PCDH15, C19orf85, SUSD2, ARHGAP17, DMWD, C14orf119, PLPPR5, HDGF, ANKRD46,
RHOBTB2, PPCS, SETD4, CFAP126, NRBP1, MGST2, GPR12, ADAM10, RTRAF, CNTF, LCMT1, IGHMBP2, SLC50A1, PCDHB12, ZNF426, SEC23IP, SNX4, MITF, ANKRD37, ICAM1, LENG1, PAFAH1B3, EGFL7, RIC8A, MRPL33,
PRSS36, KIF12, GNA15, CNOT10, OPRK1, CSAG3, HLA-G, GJD3, DOCK11, COBL, WDR83OS, GAMT, S1PR5, WWC1

Decreased expression (100):
SCT, HSPB6, GPRASP3, C1orf202, FBXO6, LRRIQ3, TMEM176A, GSG1, OR2A25, TMPRSS11D, PLA2G4E, HES3, CD226, SIKE1, CIITA, DNAH8, ZNF319, ITIH6, ADGRD1, CFAP157, LOC122526780, IL6ST-DT, MYZAP, PABPC1L2B, SAFB2,
NHLRC4, SULT2A1, CYP2D6, ZFPL1, IGF1R, SLITRK3, PLEKHM1, ADNP2, RABEPK, RPTOR, SIRT5, FAF2, PCDHA9, TCTA, CCDC85A, RNF175, KCNAB1, ZNF384, SENP2, SFRP4, NPIPA6, MEIS2, USH1C, RPS29, SLC14A1,
HOOK3, C6orf62, WAS, TCP11L2, MAPK3, BAZ1A, FUS, PCSK1, PSMD6, ADAMTS7, CHD5, NEDD4L, GOLPH3, OR2A7, ACSM1, ZDBF2, RNF25, TRIP4, SLC36A1, SPICE1, DRP2, CRYGB, SCN2A, PPP4R3A, PDCD2L,
ETFRF1, DNAAF10, DUT, MADD, ZNF469, HYKK, CDH1, TRIM25, DUSP6, LIMK2, SLC17A6, RDH11, WDHD1, USP21, ATP6V0C, HIPK1, EIF3B, USP36, ZHX1, MBP, GLT8D1, SERPINF2, SOCS5, AFAP1, MSI1
